Organism: Rattus norvegicus
Source: Enrichr library DrugMatrix
Set type: genes differentially expressed in rat or human cells and tissues after a compound
Resource: https://ntp.niehs.nih.gov/drugmatrix/

Up-regulated or higher (298):
Abcc1, Abra, Ackr3, Acly, Acsl1, Acta1, Adamts1, Adprhl1, Adprs, Akr1a1, Akt2, Alas1, Anapc11, Anxa1, Anxa5, Apoo, Arf5, Arhgap21, Atf3, Atp5f1d, Atp5mc3, Atp5mf, Atp5pb, Atp5po, Banf1,
Bckdk, Bola1, Bola3, Brd2, Bri3, Bsg, Btbd2, Btg2, C1qc, C20h6orf136, Calm3, Card19, Casq2, Cav1, Ccdc47, Ccn2, Ccn3, Ccng1, Ccnt2, Cd36, Cd63, Cfl1, Chd4, Chkb, Cidea,
Ckm, Clic5, Cmbl, Cmc1, Cmpk1, Col4a1, Col4a5, Col5a3, Col6a1, Cops9, Coq10a, Cox6a2, Cox7a2l, Cox7b, Cox8b, Cpt2, Cryab, Csde1, Csrp1, Ctbp1, Ctdsp1, Ctnnal1, Cxxc5, Dennd5a, Depp1,
Dgat2, Dhrs7c, Dkk3, Dlat, Dnlz, Egln3, Egr1, Ehd2, Eif4a1, Ets1, Fabp4, Fam111a, Fasn, Fblim1, Fgf9, Fh, Fkbp1a, Flna, Fmc1, Folr1, Fos, G0s2, Gars1, Gclm, Gdi2,
Gfm1, Gja1, Glmp, Glod5, Grpel1, Gypc, H1f0, Hadh, Hadhb, Hdac5, Herpud1, Hfe, Hhatl, Higd2a, Hikeshi, Hip1, Hipk1, Hsbp1, Hspa8, Hspb7, Hspb8, Htra1, Htra3, Id1, Id3,
Ier2, Igfbp3, Ing4, Ipo7, Isoc2b, Isyna1, Jun, Junb, Kdelr1, Kgd4, Klf4, Klf6, Pnp, Lamb2, Lamp1, Ldhal1, Lix1l, Lrp1, Lrpprc, Lsp1, Ltbp4, Maf1, Man1c1, Map3k12, Marcksl1,
Mat2b, Mcee, Micos10, Mif, Mmp15, Mmp2, Mmrn2, Mpc1, Mpst, Mrpl16, Mrps12, Mrps23, Mrps25, Myadm, Mybpc3, Myh11, Myh9, Myl3, Ndrg4, Ndufa10l1, Ndufa5, Ndufaf8, Nedd4, Ngdn, Niban2,
Nlgn2, Nop53, Npc2, Nrbp2, Nrep, Nudt16l1, Oser1, Oxa1l, Oxr1, Pck1, Pcsk6, Pdk1, Per1, Pgm5, Phlda1, Phlda3, Phldb1, Pkig, Plat, Plk2, Plpp3, Plpp7, Plxnb1, Plxnd1, Pmp22,
Pmvk, Pnpla2, Pnrc2, Popdc2, Postn, Ppp1ca, Ppp1cb, Ppp1r18, Ppp1r3c, Ppp2ca, Ppp2r1b, Prdx1, Prdx2, Psmb7, Psmd2, Psmd3, Ptp4a3, Pum2, Raly, Rangrf, Rarres2, RGD1561181, Rhoc, Rnf7, Rnpep,
Rpl10a, Rpl12, Rpl29, Rpl39, Rpl6, Rps15, Rps19, Rrad, RT1-Da, Rtl8a, S100a4, Samm50, Schip1, Scn7a, Scoc, Sdcbp, Sdhb, Selenop, Serping1, Sft2d1, Shank3, Sik1, Sirt5, Slc25a4, Slc2a4,
Slc4a3, Slc6a8, Sln, Smim7, Smtn, Sparcl1, Srsf5, Stmp1, Sult1c2a, Tagln, Tagln2, Tcea3, Timm13, Tjp1, Tle5, Tmed4, Tmem14c, Tmem256, Tmem38a, Tmem82, Tnfsf12, Tnni3k, Tns1, Tob2, Tpm4,
Trim28, Trim63, Triobp, Tuba1b, Tubb4b, Tubb5, Txn1, Txnip, Ubqln4, Ucp1, Urgcp, Usf2, Vdac2, Vegfa, Vps25, Wbp2, Wdr83os, Xirp1, Ywhah, Zeb1, Zfp36, Zfp36l1, Zfx

Down-regulated or lower (302):
Atp1b1, Ap2m1, Zfp330, Atp5mc1, Timm10, Anp32e, Csrp3, Kcnt1, Idh3g, Mrps24, Hmga2, Echdc2, Eef1b2, Xpo7, LOC685548, Dynll1, Srpk1, Ube2j2, Smad5, Adsl, Dpp7, Rps3a, Pacc1, Sypl1, Pgam1,
Ndufs6, Pcbp1, Sdhd, Mrpl27, Ndufb5, Mylk3, Fhl2, Actn2, Chchd3, Ankrd13c, Egln1, Asic3, Mrfap1, Dlg1, Btf3, Mgat3, Clpx, Cpt1b, Gpx3, Pklr, Sparc, Cavin3, Lage3, Ccdc141, Sorbs2,
Sec23b, Wdr13, Guk1, Uqcrc2, Mfn2, Tceal9, Rpl21, Retsat, Rbm18, Eef2, Ube2z, Dstn, Cd1d1, Urod, Sorbs1, Dsp, Araf, Ece1, Rbpms2, Cul3, Hrg, Mmp14, Kmt2b, Acadl, Tacr1,
Rbbp7, Fth1, Rps20, Ip6k1, Rhot1, Perp, Slc38a2, Bzw2, Adora3, Babam2, Cycs, Hnrnpk, Scp2, Ccnd2, Rps6, Ndufb8, Ldha, Rpl23, Arl2bp, Pgm2, Cbr4, Ppp1cc, Pyroxd2, Sugp2, Slc16a1,
Slc25a30, Rps17, Pgk1, Rraga, Efr3a, Acads, Nptxr, Eif2b4, Pts, Dcn, RT1-DMb, Gbe1, LOC689601, Chmp5, Rpsa, Tpm2, Actr10, Stk10, Mrps30, Pln, Nipsnap1, Ndufs2, Cd74, Scn4a, Ldb3,
Coa5, Cr1l, Trappc2, Nomo1, Tmem50b, Baiap2, Zfand6, Mrpl45, Tspan3, LOC690109, Suclg1, Ndufa3, Cipc, Dram2, Uqcrh, Tcp11l2, Dnaja2, Ncln, Ivd, Zc3h15-ps3, Smpd1, Lypla2, Sert1, Ndufb7, Cs,
Acp2, Ca3, Lgals1, Dusp7, Kank1, Adamtsl4, Atp6v1a, Acaa2, Pacsin2, Ankmy2, Echs1, S100a16, Wdr1, Crat, Churc1, Lum, Inhbe, Manf, Spink8, Vps51, Auh, Atp5f1c, Hspb6, Rsad2, Cstb,
Clns1a, Pecr, Prph, Cisd1, Irf7, Sar1b, Hrc, Ldhb, Palm2akap2, Cdv3l1, Serbp1, Vim, Rps8, Usp28, Ibsp, Snrnp27, Tcf4, Nme2, Glul, Arl6ip5, Atp5f1a, Akt1, Tgm2, Trap1, Ppp4r2,
Tmem204, Tmed7, Bckdhb, Ccdc80, Ptpn11, Nptn, Ankrd46, Pgap6, Med25, Mdh1, Pdk2, Fundc1, Tmem147, Psme1, Chpt1, Ciapin1, Nexn, Dlc1, RGD1564906, Gnb1, Doc2g, Mdh2, Alas2, Vdac3, Bfar,
Mrpl28, Itga7, Ndufs7, Lmcd1, Mrps5, Dst, Itgb1bp2, Hibadh, Bpgm, Krcc1, Ccdc126, Sub1, Hspe1, Igfbp5, Hnrnpm, Wsb2, Pnrc1, Gpc1, Commd8, Shb, Rnase4, Mrpl15, Ybx1, Rbis, Ybx3,
Mrps35, Psma4, Arl8b, Ppp3ca, Tpd52l1, Dhrs11, Igfbp6, Smap2, Rcan2, Penk, Ola1, Arid2, Dus1l, Pitpnb, Ccni, Ciao2b, Stard10, Capn15, Napa, Aldh6a1, Pafah1b1, Trim27, Btbd1, Rbm8a, Cdc50a,
Obscn, Sod1, Tmcc2, Dusp3, Isg20l1, C1qbp, Bpnt1, Chst10, Snx5, Hopx, Amfr, Mrps7, Pdk4, Psma6, Fads3, Dab2ip, Gsta2, Pabir1, Lzts2, Slpi, Hspa5, Ubl3, Hbs1l, Sh3bgr, Tsen34,
Hspb3, Bag3

Set: Cimetidine-2000 mg/kg in CMC-Rat-Heart-3d
